Organism: Homo sapiens
Source: Harmonizome dataset LINCS L1000 CMAP Signatures of Differentially Expressed Genes for Small Molecules
Set type: small molecule perturbation
Association: gene-small molecule associations by differential expression of gene following small molecule perturbation
Measurement: gene expression by L1000 assay

Increased expression (225):
1060P11.3, ADM, ADNP2, AKAP12, ARC, AREG, ARFIP2, ARID4A, ARID4B, ARIH1, ARL14, ATF3, BACH1, BAG3, BCAS2, BCL3, BRD2, BTG1, BTG3, CADM1, CCN1, CCNL1, CDKN1A, CDKN2AIP, CEBPD,
CEP192, CHD1, CHIC2, CHMP1B, CLDN18, CLK4, CNOT4, COL11A1, COL5A2, COL9A3, COMP, COQ10B, CRISPLD2, CSGALNACT1, CXCL2, CXCL8, CYLD, DDIT3, DHRS2, DLX2, DNAJB1, DNAJB2, DNAJB9, DUSP1, DUSP10,
DUSP5, DUSP6, DUSP8, EGR1, EGR3, ELF1, ENC1, EREG, EZH2, EZR, F2RL1, FAM13B, FAM53C, FEZ1, FHL2, FKBP14, FLRT3, FNBP4, FNDC3B, FOS, FOSB, FOSL1, FOXO3, GADD45B, GPRC5A,
GSTM3, GTF2B, GTPBP8, H1-0, H1-2, H2AC6, H2AC8, H2BC10, H2BC12, H2BC12L, H2BC21, H2BC4, H2BC5, H2BC6, H2BC7, H2BC8, H2BC9, H3C10, H4C8, HBP1, HMGCS1, HOXA5, HSPA6, IER2, IER3,
IER5, IFRD1, IL11, IL6, IL6ST, ING3, INTS6, IRF1, ISG20, ITCH, ITPRID2, JMJD1C, JMJD6, JUN, JUNB, JUND, KDM3A, KDM5A, KDM5B, KDM6A, KLF10, KLF2, KLF6, KLF9, LDLR,
LGALS8, MAFF, MAP1LC3B, MAPK1IP1L, MCL1, MED17, MIR22HG, NFKBIA, NFKBIE, NMB, NOTCH2NLA, NR1D2, NR4A1, NR4A2, NR4A3, NTRK2, NUP58, NUP98, NXF1, ODC1, OGA, OSER1, PER1, PHLDA1, PLAU,
PMAIP1, PPP1R15A, PSME4, PTBP2, PTGS2, PTP4A1, PTPN2, QKI, RASSF1, RB1CC1, RELB, RGS16, RGS2, RHOB, RIOK3, RLF, RND1, RNF114, RNMT, RPL37A, RRP12, RRP8, RSRC2, S100P, SAT1,
SCAF8, SCYL3, SEC24A, SFRP4, SLC16A4, SLC25A36, SMAD3, SMURF2, SNAPC1, SON, SOX4, SOX9, SPAG9, SQSTM1, SRPK2, SRSF7, STAR, STK17A, STK38L, STX1A, TAF1D, TENT5A, THUMPD2, TIMP3, TIPARP,
TKTL1, TMF1, TNFAIP3, TNFRSF12A, TRA2A, TSC22D2, TSG101, TUFT1, TXNIP, UBAP1, UBE2B, UBE2H, UBXN7, VAPA, WSB1, XIST, YTHDC1, ZBTB43, ZFP36, ZNF165, ZNF222, ZNF274, ZNF432, ZNF451, ZNF586

Decreased expression (133):
A2M, ACTC1, ADIRF, AHNAK2, AIDA, AKAP1, ALG6, ALOX5, ANPEP, ARF3, ATP1B3, ATP2A2, ATP6AP1, B3GNT1, B4GALT5, BCAP31, BCL11A, BMP4, C6orf62, CA12, CAMKK2, CANT1, CBX6, CCNA2, CDK2AP1,
CDK4, CEACAM7, CLCA4, CP, CRABP2, CRIM1, CRYBG1, DEFB1, DES, DHRS1, DPYSL2, EIF2AK1, EIF4B, ERBB2, ESD, ESR1, FBLN1, FCGBP, FHL1, G6PD, GAS1, GCLM, GGH, GNA11, GNAS,
GPC4, GPNMB, GSN, GTF3A, GUCY1A1, HMGB3, HMGN4, HPGD, ICMT, IDH1, IDO1, IFI16, IPO5, IRAK1, JAG2, KANK2, KAZN, KCTD12, LAMP1, LBR, LRP10, MGAT4B, MGLL, MLEC, MME,
MPZL2, MREG, MYB, MYC, NAGPA, NDRG2, NEFH, NIBAN1, NMU, NUP62, NXN, OLFM4, PARP1, PCK1, PCP4, PDXK, PDZK1IP1, PEBP1, PEG10, PKP4, PLBD1, PODXL, PPL, PRUNE2, PSAT1,
PTGIS, RAB15, RARRES2, RETREG2, RNF130, RPA1, RPIA, RPS4Y1, SCNN1A, SEL1L3, SEMA3F, SFN, SH3BGRL, SHMT1, SLC61A1, SLC7A1, SLC7A8, SMAD1, SPON2, ST6GAL1, SUCLG2, TACSTD2, TBC1D16, TKT, TMEM109,
TMEM97, TMPO, TNS1, TPD52L1, TRIM14, TUBB, UBAC1, UCHL1

Set: BRD-K76674262_-666_HT29_6.0_h_10.0_um
